Gene set: LTBR_INHIBITION - 3 Days_GDS2005_730_mouse_Lymph nodes (MG-430B)
Species: Mus musculus (genes given as human orthologs)
Database: Harmonizome dataset GEO Signatures of Differentially Expressed Genes for Gene Perturbations
Study: GDS2005
Link: http://www.ncbi.nlm.nih.gov/geo/query/acc.cgi?acc=GDS2005
Set type: gene perturbation
Association: gene-gene associations by differential expression of gene A following perturbation of gene B
Measurement: gene expression by microarray

Increased expression (224):
ADAT3, AKAP11, AMER2, ANGPT4, ANKRD13C, APPBP2, ARFGEF3, ARL14, ARL4A, ATP13A3, ATP6V0D2, BBOX1, BCAS1, BLZF1, BMPER, BNIP2, BSPRY, BTBD7, C1QTNF9B, C3AR1, CACNG2, CAD, CALHM4, CAMK2N2, CAMKK2,
CCDC146, CCDC158, CCDC40, CCNC, CD93, CHML, CHST11, CHST13, CHST9, CIMAP1A, CMPK1, CNR1, COG3, COL24A1, COL4A3, COQ10B, COX16, CSTA, CTXN2, DAAM1, DERA, DIDO1, DMRTA1, DNAI2, DPP6,
EAF1, EBPL, ELAC1, ELAPOR2, ELMO1, ENTPD4, EXOC3L1, FAM13C, FAM219B, FAM222A, FANCC, FBXL16, FBXO41, FGF7, FST, FSTL5, GAD2, GATC, GDF3, GIGYF2, GIMAP7, GLIPR1L1, GNA14, GP6, GRIA4,
GRIK3, GXYLT1, HECTD3, HINT3, HIP1, HIRA, HNF4G, HSBP1L1, IRAK3, ITGA10, KCNG2, KCNJ13, KCNJ5, KCNK13, KIAA1217, KIF18A, KIF21A, KLRB1, KMT5B, LAIR1, LAYN, LIPM, LMLN, LOC646862, LOC729800,
LPAR2, LRBA, LRIT2, LRRC52, LRRN4, LRRTM4, LSM12, LYG2, MACROD2, MAP3K21, MAPK10, MARCHF11, ME3, MIDEAS, MLLT6, MORC2, MPHOSPH9, MPP3, MRO, MROH2A, MTA1, MYLK3, MYO19, MYO5B, MYOD1,
NEUROD4, NR2E3, NSMCE1, OPA1, PABPC5, PCYOX1, PDCD5, PDE1A, PGM1, PHF14, PHF20L1, PLAGL2, PLCD3, PLEKHA7, PLPPR4, PPIL6, PPM1E, PRSS23, PRSS41, QKI, RAB3C, RAB9B, RACGAP1, RAD51D, RALGPS1,
RALY, RASSF1, RBM11, RBM12B, REST, RNF114, RNF39, RORA, RPAP1, RPP40, RPS6KA2, RRAGD, RSPH14, RTL3, RUNX1T1, SCFD2, SELP, SFI1, SLC15A4, SLC16A14, SLC25A18, SLC28A3, SLC43A1, SLC4A11, SLCO4C1,
SLITRK5, SMAD3, SMARCE1, SMPD1, SMURF1, SNTG1, SNX19, SORCS1, SPATC1, STON2, SURF6, SYMPK, TAC1, TATDN1, TCEANC, TCF19, TCHHL1, TDRD7, TENT5B, TESMIN, TET1, THBS2, TMCO5A, TMED2, TMEM127,
TMEM132D, TMEM184C, TMEM258, TMEM63B, TNFSF13B, TOM1L1, TREML2, TRIM40, TSPAN18, TXLNA, UCN3, UHMK1, USP3, USPL1, VSIG1, VSTM2B, WSCD2, ZCCHC17, ZCCHC24, ZFHX4, ZIC3, ZNF469, ZNF597, ZPBP2

Decreased expression (244):
N4BP2L2, ACAP3, TIMD4, SESN3, IFNAR2, FANK1, SLC30A8, ANKRD10, DENND2C, ATP7B, TSEN54, NOL7, EDAR, TMEM209, TLCD4, ENO4, FLRT3, LRRC14, GNS, L3MBTL3, ARPC2, IQCF1, HGF, DDX60, CD300LG,
COTL1, LOC100505478, SGCB, CTNNA1, DHRS1, SNRPF, TTC5, DBNDD2, DCHS1, CAVIN2, ST13, HID1, IDE, ANAPC11, ORC4, FOXRED2, RBM46, TUBGCP4, MYOZ3, ARRDC2, GINS2, HSP90AA1, ZIC1, BMP2K, CDC26,
PABPN1, RBM6, CYBB, SKA3, ADGRG6, PCK1, BRSK2, EIPR1, MAMDC2, HPDL, LRP8, ALDH16A1, KRTAP4-9, TMEM229B, SPATA31F1, PCNX1, LAPTM5, CCDC17, SAMD7, PSIP1, PIK3IP1, RGS20, LACTBL1, ERAP1, THRSP,
ZNF451, DNAI3, FASTKD3, UNC5A, LDLR, AMPD1, ATF7IP, KCNMA1, KDM6B, TBCK, ATRNL1, SGMS1, CDK17, CDH7, ABHD15, DAPL1, PHYHIP, SV2C, TMEM256, RNF40, TMBIM4, SOX9, YARS2, LSAMP, LIN28B,
KREMEN1, LMNA, FUT4, GPATCH3, TTC38, PDGFD, ACOT2, RNF148, AXDND1, MMD, AFMID, IL22RA2, CACNB1, PRSS54, DPM3, C1GALT1, ARX, B3GAT1, SMAD7, CRTC2, GMDS, ADAMTSL1, HSPA9, CARD11, MYO1F,
TRHDE, POGK, SPMIP8, LY6E, GNB5, GPR158, HP1BP3, NFKBIA, CA7, ZFAND3, SNN, TMEM207, ZNF236, TRIM9, PLEKHM2, KLF14, PHF3, PHF7, AKR7A2, FBXO24, PHC3, DSC3, GNPNAT1, TRARG1, THAP1,
EPHX4, LDOC1, PLEKHG1, COA7, MRPL52, PRXL2A, SYTL3, CACNA1B, PRICKLE1, PRKACB, NUP210L, POU4F1, GCNT1, BRCA1, CHIT1, SIX4, MAP2, GTF2A2, EIF1AY, ARPC5, ZFP69, RUNDC3B, SLC29A2, CTXN1, EXOC3L4,
OXSM, SUMF2, CADM2, CCDC88A, TXNL4B, RPS21, RFX1, PRPF19, LOC285423, S1PR3, UBE2J2, PDZD11, TUFM, PHOX2B, AKR1E2, LCA5, OTUD1, FAM219A, TRIB2, CPEB3, ANKRD27, ERC2, MAGT1, WDR18, ERBIN,
TSHZ2, COPS3, CYP27A1, DLGAP5, RIPPLY2, EDF1, SVOPL, PRKCE, MEI4, TCF4, AKAP10, MEGF8, ZSCAN22, MMD2, ATXN2L, JSRP1, CTPS2, EVI2A, YES1, WASF2, TRMT2B, FBXL3, ARHGAP30, LEPR, UBE2D2,
ADCK5, SSBP3, ENAH, RPL22, TSR1, SGTB, PPP1R42, CNKSR2, ZMYM2, LBH, DENND11, RSU1, ZZZ3, DDI2, BTLA, DDHD2, MOB3B, SLC66A2, PPWD1
